# BRD-A22783572_-666_HT29_6.0_h_10.0_um

Organism: Homo sapiens
Source: Harmonizome dataset LINCS L1000 CMAP Signatures of Differentially Expressed Genes for Small Molecules
Set type: small molecule perturbation
Association: gene-small molecule associations by differential expression of gene following small molecule perturbation
Measurement: gene expression by L1000 assay

Increased expression (90):
1060P11.3, ANO1, ANXA3, ARAP2, ARF4, AXL, BASP1, BIRC2, CAB39, CAPN2, CCN1, CD58, CDKN1A, CLU, CRISPLD2, CRY1, CTBP2, CXCL14, DDIT4, DRC9, DUSP1, DUSP14, DUSP5, EGFR, EMP1,
EPHA2, ETS1, ETS2, F2RL1, F3, FHL2, FKBP11, FOSL1, FOSL2, GDF15, GOLM1, GPRC5A, GPX1, HBEGF, HERPUD1, IFI27, INHBA, ISG20, JUN, KLF6, KRT6A, KRT6B, MAFF, MAP4K4, MCL1,
MICAL2, MIR22HG, NEDD4L, NTRK2, PALLD, PEA15, PHLDA1, PHLDA2, PLAU, PLK2, PLOD2, PMEPA1, PPARD, PPP2CB, PRSS23, PTP4A1, S100A2, SAT1, SERP1, SERPINB2, SFN, SLC7A11, SMAD3, SMURF2, SPRR1A,
SPRR2B, SPTAN1, STK17A, TACSTD2, TFF1, TGFA, THBS1, TIMP3, TJP1, TNFRSF12A, TNPO1, TPM1, TSC22D2, TUBB2A, UGCG

Decreased expression (41):
- GATA3 (GATA binding protein 3)
- HS2ST1 (heparan sulfate 2-O-sulfotransferase 1)
- TOP2A (DNA topoisomerase II alpha)
- AKR1C1 (aldo-keto reductase family 1 member C1)
- HOXA10 (homeobox A10)
- SALL2 (spalt like transcription factor 2)
- GAGE3
- SORL1 (sortilin related receptor 1)
- GATA2 (GATA binding protein 2)
- CYP4B1 (cytochrome P450 family 4 subfamily B member 1)
- TNS1 (tensin 1)
- AKR1C3 (aldo-keto reductase family 1 member C3)
- HMGCS2 (3-hydroxy-3-methylglutaryl-CoA synthase 2)
- NRN1 (neuritin 1)
- ARID5B (AT-rich interaction domain 5B)
- DHRS2 (dehydrogenase/reductase 2)
- IKZF1 (IKAROS family zinc finger 1)
- KIF20A (kinesin family member 20A)
- PTGS2 (prostaglandin-endoperoxide synthase 2)
- PTGIS (prostaglandin I2 synthase)
- CP (ceruloplasmin)
- PIK3C2B (phosphatidylinositol-4-phosphate 3-kinase catalytic subunit type 2 beta)
- RAP1GAP (RAP1 GTPase activating protein)
- TRIB2 (tribbles pseudokinase 2)
- HPGD (15-hydroxyprostaglandin dehydrogenase)
- SOX11 (SRY-box transcription factor 11)
- MAGEA3 (MAGE family member A3)
- LAMP3 (lysosome associated membrane protein 3)
- GPC3 (glypican 3)
- OBSL1 (obscurin like cytoskeletal adaptor 1)
- S100A8 (S100 calcium binding protein A8)
- HMOX1 (heme oxygenase 1)
- BHLHE41 (basic helix-loop-helix family member e41)
- CD200 (CD200 molecule)
- ST6GAL1 (ST6 beta-galactoside alpha-2,6-sialyltransferase 1)
- AKR1C2 (aldo-keto reductase family 1 member C2)
- ADD3 (adducin 3)
- S100A9 (S100 calcium binding protein A9)
- ALOX5 (arachidonate 5-lipoxygenase)
- MAGEA6 (MAGE family member A6)
- GNG11 (G protein subunit gamma 11)
